nanog 16518401 mesc lof mouse gpl1261 gds1824
Mus musculus, Enrichr library TF-LOF Expression from GEO

Study: GDS1824
Set type: genes differentially expressed after knockdown, knockout, mutation or overexpression of the named gene
Resource: http://www.ncbi.nlm.nih.gov/geo/

Up-regulated or higher (143):
1435789_X_AT, AA645497, Abcb1b, Adrb3, AF067061, AF067063, Akr1b8, Alyreffm10, Amotl2, Anxa3, Apela, Arg2, Arhgef26, Arih2, AU014702, AU016662, AV271189, BB504418, BC080696, BG065705, BG071026, BG963792, C130073F10Rik, Ca2, Calcoco2,
Capn2, Ccn1, Ccng1, Ccno, Ccser1, Cdkn1c, Coch, Csrnp1, Cwc22, Cyp2s1, Dcaf12l1, Ddah1, Ddit4l, Ddx4, Dkk1, Dnajb9, Dst, Efnb2, Eif1ad6, Eif1ad8, Eif4h, Enpp3, Etl4, Fat1, Fbp2,
Fgf1, Fgfbp1, Flnb, Fundc1, Gabra1, Gja1, Glis2, Glrx2, Glud1, GM11237, Gm11544, Gm13057, Gm14295, Gm1995, Gm4850, Gm7969, Gpat3, Gpn3, H19, H2bc4, Hmga2, Hmgn5, Hmgxb4, Hmox1, Hspa1b,
Id1, Id2, Ift70b, Igf2, Igfbp3, Irgm1, Kcmf1, Klf3, Krt18, Krt8, Krtap4-20, Lgals1, Lgals6, Lonp2, Lpar4, Lpar6, Lrpap1, Lxn, Ly6a, Magea9, Mbnl2, Mbnl3, Mep1b, Msantd5f10, Nefm,
Nelfa, Nodal, Id3, Pdgfrl, Peg3, Perp, Plagl1, Plk3, Plpp3, Pmaip1, Pmm2, Pramel7, Psrc1, Rexo2, Rpl13, S100a10, S100a6, Scamp1, Selenop, Selenos, Sfmbt2, Sgce, Slc25a20, Slfnlnc, Speer4cos,
Spesp1, Spta1, Ss18, Taf1d, Tcstv1a, Tcstv2c, Tcstv6a, Thbs1, Ubc, Unkl, Usp17la, Vgll3, Zfand2a, Zfp352, Zfp560, Znrf2, Zscan4a, Zwint

Down-regulated or lower (89):
- A2m (alpha-2-macroglobulin)
- Actn3 (actinin alpha 3)
- Anp32a (acidic nuclear phosphoprotein 32 family member A)
- Apobec3 (apolipoprotein B mRNA editing enzyme, catalytic polypeptide 3)
- Armcx2 (armadillo repeat containing, X-linked 2)
- BB425316
- Bhlhe40 (basic helix-loop-helix family, member e40)
- Bicral (BRD4 interacting chromatin remodeling complex associated protein like)
- Bnip3 (BCL2/adenovirus E1B interacting protein 3)
- Ccnd1 (cyclin D1)
- Cdyl2 (chromodomain protein, Y chromosome-like 2)
- Commd1 (COMM domain containing 1)
- Csnk1a1 (casein kinase 1, alpha 1)
- Dnajc6 (DnaJ heat shock protein family (Hsp40) member C6)
- Egr1 (early growth response 1)
- Eif1ax (eukaryotic translation initiation factor 1A, X-linked)
- Eras (ES cell-expressed Ras)
- Esrrb (estrogen related receptor, beta)
- Fblim1 (filamin binding LIM protein 1)
- Fignl1 (fidgetin-like 1)
- Fkbp3 (FK506 binding protein 3)
- Fxyd6 (FXYD domain-containing ion transport regulator 6)
- Fyttd1 (forty-two-three domain containing 1)
- Fzd5 (frizzled class receptor 5)
- G2e3 (G2/M-phase specific E3 ubiquitin ligase)
- Gcat (glycine C-acetyltransferase (2-amino-3-ketobutyrate-coenzyme A ligase))
- Gli2 (GLI-Kruppel family member GLI2)
- Gng3 (guanine nucleotide binding protein (G protein), gamma 3)
- H1f0 (H1.0 linker histone)
- Hck (Hck proto-oncogene, Src family tyrosine kinase)
- Hsf2bp (heat shock transcription factor 2 binding protein)
- Idi1 (isopentenyl-diphosphate delta isomerase)
- Ier3 (immediate early response 3)
- Ifitm2 (interferon induced transmembrane protein 2)
- Ifitm3 (interferon induced transmembrane protein 3)
- Ift43 (intraflagellar transport 43)
- Igf2bp2 (insulin-like growth factor 2 mRNA binding protein 2)
- Inhbb (inhibin beta-B)
- Jam2 (junction adhesion molecule 2)
- Kat6b (K(lysine) acetyltransferase 6B)
- Kdm5b (lysine demethylase 5B)
- Lck (lck proto-oncogene, Src family tyrosine kinase)
- Ldhb (lactate dehydrogenase B)
- Lrrc2 (leucine rich repeat containing 2)
- Lrrc34 (leucine rich repeat containing 34)
- Manba (mannosidase, beta A, lysosomal)
- Marcks (myristoylated alanine rich protein kinase C substrate)
- Mid1 (midline 1)
- Mmut (methylmalonyl-Coenzyme A mutase)
- N4bp3 (NEDD4 binding protein 3)
- Nadk2 (NAD kinase 2, mitochondrial)
- Nampt (nicotinamide phosphoribosyltransferase)
- Nanog (Nanog homeobox)
- Ndufv3 (NADH:ubiquinone oxidoreductase core subunit V3)
- Nfyb (nuclear transcription factor-Y beta)
- Nipsnap1 (nipsnap homolog 1)
- Nr0b1 (nuclear receptor subfamily 0, group B, member 1)
- Ooep (oocyte expressed protein)
- Osbpl1a (oxysterol binding protein-like 1A)
- Pax6 (paired box 6)
- Pclaf (PCNA clamp associated factor)
- Pdk1 (pyruvate dehydrogenase kinase, isoenzyme 1)
- Pfkp (phosphofructokinase, platelet)
- Phgdh (3-phosphoglycerate dehydrogenase)
- Pla2g10 (phospholipase A2, group X)
- Pnma2 (paraneoplastic antigen MA2)
- Pno1 (partner of NOB1 homolog)
- Polr3g (polymerase (RNA) III (DNA directed) polypeptide G)
- Prelid2 (PRELI domain containing 2)
- Psip1 (PC4 and SFRS1 interacting protein 1)
- Rfc4 (replication factor C (activator 1) 4)
- Samtor (S-adenosylmethionine sensor upstream of mTORC1)
- Sinhcaf (SIN3-HDAC complex associated factor)
- Slc11a1 (solute carrier family 11 (proton-coupled divalent metal ion transporters), member 1)
- Slc7a3 (solute carrier family 7 (cationic amino acid transporter, y+ system), member 3)
- Smc1b (structural maintenance of chromosomes 1B)
- Snrnp27 (small nuclear ribonucleoprotein 27 (U4/U6.U5))
- Stat6 (signal transducer and activator of transcription 6)
- Swi5 (SWI5 recombination repair homolog (yeast))
- Syce2 (synaptonemal complex central element protein 2)
- Taf9 (TATA-box binding protein associated factor 9)
- Tcl1 (T cell lymphoma breakpoint 1)
- Tmed7 (transmembrane p24 trafficking protein 7)
- Tmsb10 (thymosin beta 10)
- Tpi1 (triosephosphate isomerase 1)
- Tti1 (TELO2 interacting protein 1)
- Tuba3a (tubulin, alpha 3A)
- Tubb2b (tubulin, beta 2B class IIB)
- Zic5 (zinc finger protein of the cerebellum 5)
